# CRCGN008_HEPG2_24H:N02

Organism: Homo sapiens
Source: Harmonizome dataset Carcinogenome Chemical Perturbation Carcinogenicity Signatures
Set type: small molecule perturbation
Association: gene-small molecule perturbation associations by differential expression of gene following small molecule perturbation
Measurement: gene expression by L1000 assay

1,1-dichloroethane 19.3 um perturbation at 24 h in HEPG2 (Carcinogenome)

Increased expression (68):
KCNK1, ADRB2, GPATCH8, BACE2, RPL39L, P4HTM, GNAI1, LCN2, CBR3, ST3GAL5, SNAP25, MYLK, INPP4B, HLA-DMA, MAMLD1, UBQLN2, PRR15L, KLHL21, NMU, MLLT11, ARL4C, ABCC5, CCL2, FCHO1, BAX,
LYN, MAP7, STK16, ADAT1, CHN1, STIM1, SIRT3, SERPINB1, GNA15, DYRK3, OSGEPL1, GDPD2, TBC1D10C, RGSL1, CTC1, CRTAP, PIH1D1, SPINT2, SLC39A7, TRIM6-TRIM34, VSNL1, RRAGA, MCUR1, SH3D19, SNX7,
PLCXD1, ARAF, APBB2, S100PBP, FBXL4, FAM222B, TAF15, CCL1, SNX24, JADE2, TBC1D12, TXNL4B, CLDN15, STAC, SLC25A2, TFG, IKZF1, TRIM68

Decreased expression (75):
- CNDP2 (carnosine dipeptidase 2)
- HSD17B11 (hydroxysteroid 17-beta dehydrogenase 11)
- NGRN (neugrin, neurite outgrowth associated)
- ITFG1 (integrin alpha FG-GAP repeat containing 1)
- ZNF586 (zinc finger protein 586)
- LDHD (lactate dehydrogenase D)
- TCTN1 (tectonic family member 1)
- ST6GALNAC2 (ST6 N-acetylgalactosaminide alpha-2,6-sialyltransferase 2)
- TIMM9 (translocase of inner mitochondrial membrane 9)
- CAB39 (calcium binding protein 39)
- PKIG (cAMP-dependent protein kinase inhibitor gamma)
- GNAS (GNAS complex locus)
- ACAA1 (acetyl-CoA acyltransferase 1)
- FOS (Fos proto-oncogene, AP-1 transcription factor subunit)
- RGS2 (regulator of G protein signaling 2)
- SUPV3L1 (Suv3 like RNA helicase)
- SH3GL1 (SH3 domain containing GRB2 like 1, endophilin A2)
- BLCAP (BLCAP apoptosis inducing factor)
- REEP5 (receptor accessory protein 5)
- CRK (CRK proto-oncogene, adaptor protein)
- RALA (RAS like proto-oncogene A)
- AKAP8 (A-kinase anchoring protein 8)
- GNA13 (G protein subunit alpha 13)
- BHMT (betaine--homocysteine S-methyltransferase)
- AASDHPPT (aminoadipate-semialdehyde dehydrogenase-phosphopantetheinyl transferase)
- FCN3 (ficolin 3)
- GRWD1 (glutamate rich WD repeat containing 1)
- ZGPAT (zinc finger CCCH-type and G-patch domain containing)
- CCP110 (centriolar coiled-coil protein 110)
- LANCL2 (LanC like glutathione S-transferase 2)
- CDC25B (cell division cycle 25B)
- GDF15 (growth differentiation factor 15)
- STXBP1 (syntaxin binding protein 1)
- LPL (lipoprotein lipase)
- KCTD15 (potassium channel tetramerization domain containing 15)
- ZNF467 (zinc finger protein 467)
- ZNF14 (zinc finger protein 14)
- MAPK12 (mitogen-activated protein kinase 12)
- TMEM208 (transmembrane protein 208)
- HPCA (hippocalcin)
- CFP (complement factor properdin)
- NOL8 (nucleolar protein 8)
- AFTPH (aftiphilin)
- TBX2 (T-box transcription factor 2)
- ZNF324 (zinc finger protein 324)
- TSTD2 (thiosulfate sulfurtransferase like domain containing 2)
- TKFC (triokinase and FMN cyclase)
- RABEP1 (rabaptin, RAB GTPase binding effector protein 1)
- PDE8B (phosphodiesterase 8B)
- GPR27 (G protein-coupled receptor 27)
- ZNF93 (zinc finger protein 93)
- TAF2 (TATA-box binding protein associated factor 2)
- ADORA2A (adenosine A2a receptor)
- ZNF33B (zinc finger protein 33B)
- MCAT (malonyl-CoA-acyl carrier protein transacylase)
- CDHR1 (cadherin related family member 1)
- PHACTR1 (phosphatase and actin regulator 1)
- ZNF580 (zinc finger protein 580)
- ACTR8 (actin related protein 8)
- RNF187 (ring finger protein 187)
- ABR (ABR activator of RhoGEF and GTPase)
- CYP2A7 (cytochrome P450 family 2 subfamily A member 7)
- CRIP2 (cysteine rich protein 2)
- HARS1 (histidyl-tRNA synthetase 1)
- USPL1 (ubiquitin specific peptidase like 1)
- WDR91 (WD repeat domain 91)
- CYP2A6 (cytochrome P450 family 2 subfamily A member 6)
- RIC8B (RIC8 guanine nucleotide exchange factor B)
- HSPA8 (heat shock protein family A (Hsp70) member 8)
- EHMT1 (euchromatic histone lysine methyltransferase 1)
- MT-ND5 (mitochondrially encoded NADH dehydrogenase 5)
- LHX2 (LIM homeobox 2)
- DACH1 (dachshund family transcription factor 1)
- GNAZ (G protein subunit alpha z)
- PRAME (PRAME nuclear receptor transcriptional regulator)
